PIAS1_KD_GSE44024_133_human_breast cancer cells
Homo sapiens, Harmonizome dataset GEO Signatures of Differentially Expressed Genes for Gene Perturbations

Study: GSE44024
Link: http://www.ncbi.nlm.nih.gov/geo/query/acc.cgi?acc=GSE44024
Set type: gene perturbation
Association: gene-gene associations by differential expression of gene A following perturbation of gene B
Measurement: gene expression by microarray

Increased expression (273):
MTUS2, FGF14, ERBIN, UTS2, RHOT1, MCF2L2, TAX1BP1, MED16, BMP8A, HIF1AN, RIBC2, CHST11, SLC5A7, EPHX3, ELAVL2, SLC7A2, SEC16A, FSHB, DENND3, KLK7, GLB1L2, HIVEP2, SF3B1, ADAMDEC1, F2RL2,
GMFB, CSNK1D, SERINC1, HSD3B2, SELENBP1, FOXD2, CD96, SYT1, RPL23, PLP1, CLASP1, NECAB2, MGAT4C, POLR3C, PUM1, ZCCHC10, RASA2, TYRP1, ZNF154, CA8, MLIP, SLC6A16, TCN1, PGR, TBC1D29P,
DDX50, CPB1, ZNF174, MTHFD2, KRTAP1-1, ADAMTSL3, SCN3A, IRF3, JAM2, BEST1, IAPP, PSTPIP1, MST1, ADAM29, PDZK1, ZNF355P, ISCA1, SPANXB1, VHL, CEP290, ZNF257, FGF20, DCTN6, LOC284244, TIMM44,
NECTIN2, MAT2A, CAMLG, SPANXC, NDUFAF5, CNTN6, PAEP, SDS, PROZ, CACNA1A, SYNPO, TAAR5, FAAH, AGR2, F9, CTNNA2, UBE4A, PSMC2, ATP12A, ADAMTS1, RHBDF2, LOC257152, ZNHIT1, KCNK12, RFPL1S,
RPS2P45, RASSF1, LDOC1, GTF3C3, SLC35F5, SEC14L1P1, HTATIP2, PSCA, SDR39U1, LCN1, ADNP, SOX3, SLC18A2, CHRNA9, HHLA1, XCR1, IL1R2, PDHX, RCC1, KIFAP3, SEC31A, HEXIM1, SERPINB7, BBOX1, SRSF10,
ARB2A, SCN9A, NSUN5P1, ARHGEF2, NIBAN1, TNFSF10, CA7, WNT5A, DELE1, NOS1AP, IPO4, GFM1, CCNL1, FNTB, ZC3H7A, ACVR1B, EXOC5, AMPD1, ZMYM3, RSL1D1, DRD5, TACR3, FBXL4, SLC19A3, S100A10,
EMX2, HELZ, ARL14, CXCR4, PPEF2, CREM, GTF3C4, GCNT4, H4C8, LINC00963, MBTD1, HPCA, IL17RC, SELL, PREX2, TDRD7, NCALD, STYXL1, PLEKHM1, ETNPPL, ALDOAP2, MYO1D, ALDH9A1, L1TD1, PHYHIP,
PAN2, IRX4, PRND, GNAZ, OBP2A, TSEN2, MNT, SMU1, TRIM36, COX5B, IL18R1, DALRD3, UTP14C, VARS1, CCND2, SLF2, GHR, CST1, CASS4, MC4R, ALAS1, NBR2, SPIB, PVRIG, CD207,
TAAR2, FZD8, GADD45G, B4GALT6, HYAL4, CCR8, KRT35, LECT2, NFE2L2, RASGRF1, RASGRP1, SURF2, NAP1L3, RHOBTB2, PPBPP2, ACVRL1, ADAMTS8, SULT4A1, MRPS35, MED21, NKX3-1, OAT, TSPAN8, MARK3, TBL2,
CBLIF, PPFIA1, C5AR1, LYPD3, RLBP1, SP4, ID2, CELA2A, IL33, CD1E, H4C9, LYPD1, ATP1B4, SLC16A8, CDY1, GPRASP1, SOD1, PPM1B, NPY1R, PDCD4, GABRA3, AGBL3, SERPINB4, EIF3K, AFF2,
MGAT4B, MACROH2A2, RAF1, CES1P1, GPR25, PLA2G3, SDF2, ZNF16, METAP1, FOXD1, OGN, UBA52, C7, SERPINB2, IFT57, SCG3, FFAR2, CYP4B1, ZNF302, CYP21A2, MMP1, H3-3B, H2AC8

Decreased expression (193):
A2M ABCC8 ADH1C AKR1A1 ALPK1 AP2S1 ARFGAP3 ARIH2 ASCL2 ATP5F1E AUNIP B4GALT5 BCAS3 BHMT2 BLNK CCDC82 CCL27 CCNT2 CCSER2 CDC42BPB CDH20 CDKL2 CDKN2A CDO1 CERS4
CHST15 CINP CPB2 CR2 CRLF1 CRMP1 CYP11B2 DAAM1 DCAF4 DCK DCTN5 DLG2 DNAJB9 DUS1L E2F1 E4F1 ECSIT EDN2 ENOPH1 EPN3 ESRRA EXOSC1 FA2H FEN1 FGF13
FLII FPGS FRMD8 FZD10 GALR3 GATAD2A GBP2 GORASP1 GPKOW GRB14 GSC2 H2AC11 HARS2 HCRTR2 HMHB1 HOXA4 HTR1E IFNA2 IGSF6 IHH INTS9 KCNA2 KCNE1 KCNJ2 KERA
KIF17 KIR2DL2 KLK14 LAMA4 LAMB4 LEFTY2 LHB LIM2 LOC100129361 LPP LRRC37BP1 LRRTM4 LUC7L3 MAGEB4 MBL2 MDFI MEFV MGC12488 MLF2 MNDA MOB4 MRPL12 MRPL22 MSTN MTMR10
MYL6 MYO9B NCAPH2 NCF1C NDN NEU2 NKX6-1 NLGN4Y NSA2 NT5E NTNG1 NUP153 OLFM4 PALMD PCGF3 PCSK1 PDE6B PDHB PDZRN3 PHACTR1 PIWIL2 PLA1A PMP2 POMT1 PRKCA
PRP4K PRSS16 PSAP PTHLH RAB32 RAD51 RAPSN RARRES1 RGS13 RIMBP2 RLF RNF5 RPP14 RPS16 RPS29 RPS5 S100A5 SCGB2A2 SCNN1B SDHC SEC61G SEMA3D SH3BGR SIK3 SLC35A3
SLC4A5 SMARCD2 SOHLH2 SOX14 SOX5P1 SRM SSR2 STON1 SYNGR1 TEP1 TEX13A TEX14 TEX264 TGFBR2 THRA TMEM185B TMEM39B TNKS TPSAB1 TPTE TRPM2 TTC27 TTC28 TTLL12 UBE2E3
UBXN4 UGT2B17 VCPIP1 VDR VPREB1 WASF2 YEATS2 YIF1A YWHAZ ZFC3H1 ZFP2 ZFY ZNF132 ZNF204P ZNF385D ZNF492 ZNF711 ZNF783
